ZNF878
Homo sapiens, CM4AI KOLF21J CRISPRi Gene Perturbation Atlas, Harmonizome

Up-regulated genes (239):
RAD1, ADTRP, MMP14, CPT1C, AZU1, BBS5, CRYBA4, WT1, SLC17A3, CAMKK2, FAM221B, MUC20, SPAM1, TM4SF20, MARCHF11, PNMA5, KCNG3, NUFIP1, PDYN, RNF144A, METTL8, CYP7A1, PNLIPRP1, FGF22, SLC39A11,
CPA6, CNTN6, NKX2-5, SOSTDC1, SLC5A1, MINAR2, MATCAP2, TSGA13, SLC22A11, IER5L, CD1D, NLRP6, HDLBP, MORC1, CDH19, CXorf65, ARGFX, LGR6, PRM1, GPR101, PCDHGB3, FFAR4, CDKN2A, P2RY6, SLC22A6,
AAGAB, RTN4RL1, BRINP3, ARMCX5-GPRASP2, FRMD3, NAA16, CYBB, FITM1, ANKRD30B, COL20A1, TLE2, CRHBP, SIDT1, SSTR1, LCP2, PRRT1, TOPAZ1, CATSPERZ, FBXO47, GNG8, SDS, ALAS2, FRG2C, GREM1, PCDHGA11,
C9, RHAG, RAD21L1, MAPDA, LRIT1, GPCPD1, LIPF, PLPP1, CCNB3, KRTAP5-2, LGALS14, ADGRG3, CD8B2, SIX3, SLC30A3, SLC6A4, SLC39A4, ADGRG7, STING1, ERAS, MAJIN, ZNF581, C9orf85, ZNF804A, FXYD2,
ANO3, PTGER4, COX6B2, PAX3, CLCNKB, CLDN5, SORBS2, LRTM2, MGAM, AMIGO1, SIGLEC1, SRPK3, AQP4, GADL1, CPHXL2, MPIG6B, PLXNA4, DHRS7C, LGI1, RGS21, NPLOC4, ARL16, KCNK15, UMOD, UBE2A,
TPTE, ERICH3, UROC1, TMEM121, OR56A3, IL17RA, VAV3, GABRD, SLC35G5, HSD17B13, PHYHIP, SERPINB11, BCOR, VAX2, ADAMTSL5, LY6G6C, SPATA22, SLC6A1, CCDC154, DNAL4, FADS2, DOK7, CCNI2, LILRA5, LINC02798,
EZR, PGA5, BLTP3A, SGSM1, CELA1, DHRS9, TBXA2R, PVALEF, KLHDC1, USP9X, CWH43, INPP1, SCML4, MRPL52, ACSM5, ABCA4, C1QL3, TRIM55, NDST4, DLL4, MYOT, NLRP9, MYH7B, B3GNT7, TMEM238L,
TAF4, SLC10A6, MYCT1, ALDH3A1, FMO3, SYN2, EDAR, JSRP1, NECAP2, SCNN1G, ADRA2B, SLC30A2, MIA, TYMS, DAW1, TAF9B, DCLRE1A, HES1, MEOX1, CEP295NL, FSHR, CDSN, ZNF831, SCN2B, CCND2,
CRABP2, KLHL41, SLC10A4, HBD, GTF2H4, PRR35, PAGE4, OR2T8, PPDPFL, UQCRHL, VWA7, HBZ, CX3CL1, OTUD6A, P2RX6, ZFP57, GPR26, TBPL2, SLC30A4, ADGRL1, C1QTNF8, GRIN1, TMEM275, KLRC3, CYP27C1,
CPN1, GHRHR, ABHD15, CTSF, SCGN, KLRD1, GALNT5, MZB1, PDK3, B3GNT9, PRG2, ZAR1L, CCDC17, TNFRSF9
